DFFA
Homo sapiens, CM4AI KOLF21J CRISPRi Gene Perturbation Atlas, Harmonizome

Up-regulated genes (241):
ABCA7, ABCB11, ABI3, ACSL5, ACVRL1, ADCY10, ADCY4, ADM, ADRB2, ALLC, AMDHD1, APOBEC3H, AQP6, ARHGAP15, ARMCX5-GPRASP2, ASAH1, ASNSD1, ATG4A, ATP5MK, ATXN1, BCAS1, BCL2L15, BNIP5, BRMS1L, BRSK1,
C11orf16, C18orf63, C1QTNF12, C20orf203, C2CD4B, C6orf136, CA5A, CA8, CABP7, CAGE1, CAMK2A, CASP4, CBLIF, CCDC61, CCDC83, CD1C, CD70, CDX1, CEBPA, CEBPE, CHRNB4, CLCNKB, CMPK2, COL20A1, CRHBP,
CRYBA1, CRYBA4, CSPG5, CSTL1, CT55, CTRL, CX3CR1, CYP2A6, DDTL, DEFB109B, DES, DLX3, DNAH12, DNAH8, DNAJC22, DQX1, DRD5, EBLN1, EDN3, EIF2B4, EIF2S2, EIF4E, EPO, ERC2, FAM220A,
FAM3D, FBN1, FGF9, FOXC1, FUT3, GABRA1, GAGE10, GAL3ST2, GBP1, GGN, GH1, GJB3, GLMP, GLYATL1B, GNAO1, GOLGA7B, GOLGA8N, GRK6, GSTA1, GYS2, H2AP, H3-7, HAO2, HP, HSD17B1,
HTR3B, ICAM5, IFT74, IL11RA, IL12A, IL19, IMPDH2, INSL3, INTS12, ITGA8, ITGAD, ITK, JAML, KAZN, KCNJ4, KLHL35, LCE7A, LPA, LPAR3, LRCOL1, LRRC20, LRRC31, LRRC56, MAGIX, MAP2K1,
MEPE, MESP1, MMRN1, MOGAT3, MOV10L1, MRPS9, MSX1, MTNR1B, MYO16, MYOM2, MYOM3, NACA2, NECTIN4, NHERF4, NLRP3, NOD2, NOS2, NOTCH2NLR, NPFFR1, NUTM2G, OPTC, OVGP1, OXR1, P2RX1, PATE2,
PAX1, PCDHAC2, PDGFB, PF4V1, PGA5, PLXNB3, PMP2, PNMA8B, POTEF, POU3F3, PPCDC, PPP1R2, PPP1R3G, PRM1, PROP1, PRSS53, PSCA, PSORS1C1, PTGS1, PTH2, PTK6, PTPRQ, RAMP3, RBP4, RDH16,
RERGL, RGPD4, RIIAD1, RNF148, RNF17, RNF183, ROM1, ROPN1L, RPA4, RSPO3, S100A14, SCNN1B, SCRT2, SERPINA10, SERPINA5, SERPINB3, SFXN3, SIX6, SLC35A2, SLC5A8, SLC7A4, SLC9A3, SPACA4, SPINK1, SPINT4,
SPRR2F, STAB1, STMN4, SYDE1, SYT15, TAL2, TDO2, TEX101, THRSP, TIGIT, TLR2, TLR7, TMEM168, TMEM176A, TMEM176B, TMPRSS11A, TNFRSF13B, TNFSF10, TNFSF13, TNNC1, TOR3A, TPBGL, TPTE, TRPV6, TYRP1,
UBA7, UCP3, UGT1A8, UPK3A, USHBP1, VSIR, VTN, WNK4, XYLT2, ZCCHC14, ZDHHC14, ZNF451, ZNF492, ZNF843, ZNF98, ZSCAN31
